HDGFL3
Homo sapiens, CM4AI KOLF21J CRISPRi Gene Perturbation Atlas, Harmonizome

Up-regulated genes (220):
ABCA4, ADAM20, ADAM33, AGT, AIRE, ALOX15B, AMDHD1, AMER2, AMOT, ANGPTL8, AP1B1, AP3S1, APC2, APOL1, APOLD1, AREG, ARSH, ASCL5, ATP2B3, AZU1, B4GALNT1, BTLA, BTN1A1, C1orf185, C1QL3,
CALHM1, CAVIN1, CBLN3, CBX6, CCDC126, CCDC13, CCDC187, CCDC9B, CDH17, CERS3, CES4A, CFAP276, CFAP45, CFAP65, CFAP97D2, CHD5, CHIT1, CHKB, CIST1, CLPB, CNGB1, COL20A1, COL9A2, COX8C, CPHXL,
CPXCR1, CSRNP3, CYP26A1, CYP26C1, CYP2A6, DEFB134, DNAJC22, DRD2, DYNAP, EFCAB9, EIF3H, EIF4E1B, EIF4EBP2, ELP6, EMB, EPHB3, EPHX4, ETV3L, ETV7, F11R, FAM167A, FAM229A, FAM25G, FAM43B, FGD2,
FKBP1C, FMOD, FOSL1, FOXN4, FOXS1, GAL3ST2, GBX1, GBX2, GDF10, GET4, GIMAP2, GP1BA, GPR150, GPR37L1, GRXCR2, GSTT2B, GUCY1A1, GYS2, HES7, HIGD1B, HRH1, HSF5, HTRA4, HUNK, IFI35,
IGFL3, IL15RA, IL17F, IL31RA, INSYN2B, INTS3, ITGA4, ITGB1BP2, ITGB7, KCNIP2, KCNIP4, KCNS1, KCTD10, KLRK1, KMO, L3MBTL4, LCN12, LGALS12, LGALS9, LRRC36, LRRC46, LRRC75A, LRRIQ3, LY6L, MAD1L1,
MAG, MEX3D, MISP3, MRPL11, MS4A13, MTCP1, MYH13, MYLK2, MYO1A, MYOCOS, NAA11, NCF1, NHLRC4, NHP2, NIM1K, NKD2, NKPD1, NPIPB15, NR2F2, NR5A1, NRXN3, NTRK2, NUTM2A, NUTM2E, NWD1,
OR2B6, OR2T8, OR52N2, OVGP1, PCDHB11, PDE8A, PDILT, PHF24, PLCXD2, POMGNT1, PRM1, PSMA8, PTGER4, PTPN22, PTPN4, PTPRH, PTPRM, PYGO1, R3HDML, RAB36, RAB44, RANBP3L, RNASE2, RPEL1, RPL13,
RSPH10B, RUFY4, SCARA5, SCML4, SERINC4, SLC22A14, SLC23A1, SLC26A3, SLC2A2, SLC46A3, SLC5A9, SMIM35, SOX21, SPACA3, SPATA20, SPATS1, SPINT4, SPMAP1, SPMAP2L, SQOR, SRGN, STAP1, SYS1, TBPL2, TDRD10,
TEDC1, TERB1, TFIP11, TGM7, TMIGD1, TNFRSF19, TNK2, TRIM56, TRIP10, TRPM3, TUBA4A, USH1G, USP51, VPS35L, WDR49, WNT4, WT1, ZNF575, ZNF654, ZNF831
